Organism: Homo sapiens
Source: Harmonizome dataset Tahoe Therapeutics Tahoe 100M Perturbation Atlas
Set type: drug perturbation
Association: gene-drug perturbation associations by differential expression of gene following drug perturbation
Measurement: gene expression by RNA-seq

Increased expression (100):
- CTNNB1 (catenin beta 1)
- AHNAK (AHNAK nucleoprotein)
- NDRG1 (N-myc downstream regulated 1)
- ANLN (anillin, actin binding protein)
- GPRC5A (G protein-coupled receptor class C group 5 member A)
- DSCAM (DS cell adhesion molecule)
- MBNL2 (muscleblind like splicing regulator 2)
- PGK1 (phosphoglycerate kinase 1)
- KDM3A (lysine demethylase 3A)
- MYH9 (myosin heavy chain 9)
- FGFR2 (fibroblast growth factor receptor 2)
- FAM13A (family with sequence similarity 13 member A)
- PCBP2 (poly(rC) binding protein 2)
- FNDC3B (fibronectin type III domain containing 3B)
- ZNF292 (zinc finger protein 292)
- PICALM (phosphatidylinositol binding clathrin assembly protein)
- ESYT2 (extended synaptotagmin 2)
- GARS1 (glycyl-tRNA synthetase 1)
- DSPP (dentin sialophosphoprotein)
- ERRFI1 (ERBB receptor feedback inhibitor 1)
- ITGA6 (integrin subunit alpha 6)
- PDIA4 (protein disulfide isomerase family A member 4)
- HYOU1 (hypoxia up-regulated 1)
- ZFAND3 (zinc finger AN1-type containing 3)
- FAT1 (FAT atypical cadherin 1)
- ARHGAP32 (Rho GTPase activating protein 32)
- EIF4A2 (eukaryotic translation initiation factor 4A2)
- HNRNPA2B1 (heterogeneous nuclear ribonucleoprotein A2/B1)
- P4HA1 (prolyl 4-hydroxylase subunit alpha 1)
- RBM39 (RNA binding motif protein 39)
- KMT2C (lysine methyltransferase 2C)
- CTNNA1 (catenin alpha 1)
- ARHGEF12 (Rho guanine nucleotide exchange factor 12)
- SEL1L (SEL1L adaptor subunit of SYVN1 ubiquitin ligase)
- APLP2 (amyloid beta precursor like protein 2)
- SPTBN1 (spectrin beta, non-erythrocytic 1)
- ANKRD10 (ankyrin repeat domain 10)
- USP9X (ubiquitin specific peptidase 9 X-linked)
- HELZ (helicase with zinc finger)
- ZCCHC7 (zinc finger CCHC-type containing 7)
- HERPUD1 (homocysteine inducible ER protein with ubiquitin like domain 1)
- UBE2H (ubiquitin conjugating enzyme E2 H)
- KMT2E (lysine methyltransferase 2E (inactive))
- PPP1R15A (protein phosphatase 1 regulatory subunit 15A)
- SLC2A1 (solute carrier family 2 member 1)
- OGA (O-GlcNAcase)
- ESRP1 (epithelial splicing regulatory protein 1)
- ANKRD11 (ankyrin repeat domain 11)
- GFPT1 (glutamine--fructose-6-phosphate transaminase 1)
- ANXA1 (annexin A1)
- XPO1 (exportin 1)
- TBL1XR1 (TBL1X/Y related 1)
- ANXA11 (annexin A11)
- PPP6R3 (protein phosphatase 6 regulatory subunit 3)
- PLEC (plectin)
- ARF4 (ARF GTPase 4)
- CCNY (cyclin Y)
- ADAM9 (ADAM metallopeptidase domain 9)
- IARS1 (isoleucyl-tRNA synthetase 1)
- SREBF2 (sterol regulatory element binding transcription factor 2)
- YEATS2 (YEATS domain containing 2)
- FNIP1 (folliculin interacting protein 1)
- VEGFA (vascular endothelial growth factor A)
- TNFRSF10B (TNF receptor superfamily member 10b)
- SPAG9 (sperm associated antigen 9)
- PTPRN2 (protein tyrosine phosphatase receptor type N2)
- UBR5 (ubiquitin protein ligase E3 component n-recognin 5)
- UBA6 (ubiquitin like modifier activating enzyme 6)
- KDM6A (lysine demethylase 6A)
- OGT (O-linked N-acetylglucosamine (GlcNAc) transferase)
- NUP58 (nucleoporin 58)
- SNX9 (sorting nexin 9)
- EZR (ezrin)
- TNKS (tankyrase)
- BNIP3L (BCL2 interacting protein 3 like)
- AKAP13 (A-kinase anchoring protein 13)
- HOOK2 (hook microtubule tethering protein 2)
- PTPN12 (protein tyrosine phosphatase non-receptor type 12)
- APP (amyloid beta precursor protein)
- WDR45B (WD repeat domain 45B)
- CDK19 (cyclin dependent kinase 19)
- PRELID2 (PRELI domain containing 2)
- GOLGA4 (golgin A4)
- SUN1 (Sad1 and UNC84 domain containing 1)
- H1-0 (H1.0 linker histone)
- CEMIP2 (cell migration inducing hyaluronidase 2)
- CCNL1 (cyclin L1)
- KRT8 (keratin 8)
- BIRC6 (baculoviral IAP repeat containing 6)
- CNOT1 (CCR4-NOT transcription complex subunit 1)
- TMEM123 (transmembrane protein 123)
- SNX13 (sorting nexin 13)
- PIK3C2A (phosphatidylinositol-4-phosphate 3-kinase catalytic subunit type 2 alpha)
- RB1CC1 (RB1 inducible coiled-coil 1)
- CTNND1 (catenin delta 1)
- KDM2A (lysine demethylase 2A)
- ARHGAP12 (Rho GTPase activating protein 12)
- SLC7A11 (solute carrier family 7 member 11)
- AGAP1 (ArfGAP with GTPase domain, ankyrin repeat and PH domain 1)
- AVL9 (AVL9 cell migration associated)

Decreased expression (100):
NPSR1 GAPDH TPT1 AGR2 CEACAM6 PTMA RPS6 HSP90AA1 RPL35A RPLP1 S100A6 RPS25 RPS8 S100A10 TM4SF1 IFI27 RPL34 ACTG1 LOC102724023 EIF1 PPIB HMGB1 IFI6 POF1B RPL11
PARP14 SP100 GMDS RPL39 HLA-B RPL38 MAML2 LCN2 RPS24 YWHAB ZC3HAV1 PSMA7 EIF2AK2 PLSCR1 NCOA7 GALNT5 RPL23 RPS27A IMMP2L IFITM3 TMSB4X STAT1 MYO1E BPTF IER3
RRBP1 WWOX PPDPF CCND1 RPLP0 UGGT2 CDK6 EHBP1 GNAS PRSS3 HSD17B12 ATP1B1 EPCAM ACACA CBX3 INTS6 SLC6A14 DEK MACC1 MYL12B ARF1 PTPRK MYO1D RPL9 SH3D19
CHCHD2 ROCK2 ATM HSPD1 RPS10 CALM2 MTAP TCF12 PHF14 SOX4 RPS21 S100A9 RPL8 COMMD10 XAF1 SLC20A2 RPS23 VCL RPL26 GPX2 CDK12 RIGI TRIM56 CCT6A PDLIM5

Set: Roxadustat_KATO III
Roxadustat perturbation in KATO III cell line (Tahoe Therapeutics)
